# CRCGN017_MCF10A.TP53.M_24H:G17

Organism: Homo sapiens
Source: Harmonizome dataset Carcinogenome Chemical Perturbation Carcinogenicity Signatures
Set type: small molecule perturbation
Association: gene-small molecule perturbation associations by differential expression of gene following small molecule perturbation
Measurement: gene expression by L1000 assay

sirolimus 3.33 um perturbation at 24 h in MCF10A.TP53.M (Carcinogenome)

Increased expression (36):
MAMLD1, CXCL2, STK10, C2CD2, NUDT9, TSPAN4, CHIC2, PDLIM1, FHL2, HMGA2, MYC, EIF3L, AGR2, COMP, IGF2BP2, HMGN2, SCCPDH, KIFBP, DUSP6, CEP57, KLHL9, CDCA4, TNIP1, CASP10, PIGN,
ERCC1, HDLBP, INPP5E, NSA2, PTGER2, SAV1, IFNB1, BGLAP, NDUFAF3, AMOTL2, NT5E

Decreased expression (62):
- CLPX (caseinolytic mitochondrial matrix peptidase chaperone subunit X)
- LDHD (lactate dehydrogenase D)
- MSMO1 (methylsterol monooxygenase 1)
- ADI1 (acireductone dioxygenase 1)
- PUF60 (poly(U) binding splicing factor 60)
- TUBA4A (tubulin alpha 4a)
- DYNLT3 (dynein light chain Tctex-type 3)
- PRR15L (proline rich 15 like)
- TXNDC9 (thioredoxin domain containing 9)
- DDIT4 (DNA damage inducible transcript 4)
- SMAP1 (small ArfGAP 1)
- ITGAE (integrin subunit alpha E)
- LYPLA1 (lysophospholipase 1)
- DCK (deoxycytidine kinase)
- RAB5IF (RAB5 interacting factor)
- HSPB1 (heat shock protein family B (small) member 1)
- KRT14 (keratin 14)
- SNCA (synuclein alpha)
- ATP6V1H (ATPase H+ transporting V1 subunit H)
- ALDOC (aldolase, fructose-bisphosphate C)
- RIPPLY2-CYB5R4 (RIPPLY2-CYB5R4 readthrough)
- CA2 (carbonic anhydrase 2)
- DNAJC15 (DnaJ heat shock protein family (Hsp40) member C15)
- IRAK4 (interleukin 1 receptor associated kinase 4)
- NDUFS1 (NADH:ubiquinone oxidoreductase core subunit S1)
- MMADHC (metabolism of cobalamin associated D)
- PSMD7 (proteasome 26S subunit, non-ATPase 7)
- ETFA (electron transfer flavoprotein subunit alpha)
- S100A4 (S100 calcium binding protein A4)
- PDCD10 (programmed cell death 10)
- BNIP2 (BCL2 interacting protein 2)
- ZFAND1 (zinc finger AN1-type containing 1)
- INSIG1 (insulin induced gene 1)
- CARS1 (cysteinyl-tRNA synthetase 1)
- NFS1 (NFS1 cysteine desulfurase)
- LSM8 (LSM8 homolog, U6 small nuclear RNA associated)
- PRELID3B (PRELI domain containing 3B)
- MLLT11 (MLLT11 transcription factor 7 cofactor)
- SLC35A1 (solute carrier family 35 member A1)
- ANAPC10 (anaphase promoting complex subunit 10)
- COMMD8 (COMM domain containing 8)
- UBE2V2 (ubiquitin conjugating enzyme E2 V2)
- BLTP3B (bridge-like lipid transfer protein family member 3B)
- DPM1 (dolichyl-phosphate mannosyltransferase subunit 1, catalytic)
- INPP4B (inositol polyphosphate-4-phosphatase type II B)
- SESN1 (sestrin 1)
- PSMD6 (proteasome 26S subunit, non-ATPase 6)
- IMMT (inner membrane mitochondrial protein)
- MPC1 (mitochondrial pyruvate carrier 1)
- CHN1 (chimerin 1)
- ATP6V1A (ATPase H+ transporting V1 subunit A)
- OXR1 (oxidation resistance 1)
- HIGD1A (HIG1 hypoxia inducible domain family member 1A)
- NSF (N-ethylmaleimide sensitive factor, vesicle fusing ATPase)
- ZNF184 (zinc finger protein 184)
- RGS2 (regulator of G protein signaling 2)
- CCNC (cyclin C)
- EXOC1 (exocyst complex component 1)
- FAM32A (family with sequence similarity 32 member A)
- IMPA1 (inositol monophosphatase 1)
- ZNF273 (zinc finger protein 273)
- ATP6V0B (ATPase H+ transporting V0 subunit b)
